Set: NR4A2 knockdown 96h PC3
Species: Homo sapiens
Database: Enrichr library L1000 Kinase and GPCR Perturbations
Set type: genes differentially expressed after knockdown, knockout, mutation or overexpression of the named gene
Resource: https://clue.io/

Up-regulated or higher (300):
ACOX1, ACTL6B, ADAMTS13, ADGRF1, AHCYL2, AIM2, ALDH1L1, ANAPC2, ANGPTL2, ARHGAP24, ARMC9, ARTN, ATN1, ATP2B3, ATP6V1E1, B3GALT1, B4GALT7, BAHD1, BCL2L1, BICRA, BIRC7, BRSK2, BTNL3, CASZ1, CBLB,
CCDC92, CCKBR, CDHR1, CDIP1, CDYL, CEBPZ, CEP250, CFAP45, CHMP6, CHN2, CHRNA4, CHST8, CLTB, CNOT4, CNPPD1, COL16A1, COL4A3, COQ8B, COX5B, CR2, CRYBB2, CRYBG2, CSF2RA, CTAGE9, CUL1,
CYP2B6, DAXX, DECR1, DGCR6L, DHX16, DHX32, DNAJC7, DPYS, DUSP21, DUSP7, EEF1G, EGLN2, EHD4, ELP6, EPB41L1, EPB41L4A, EPN3, ERC1, ERCC2, ETV2, EXD3, FAM149B1, FAM30A, FASTKD4, FDFT1,
FDPS, FER1L4, FFAR2, FMO4, FOXJ3, GADD45A, GAPDH, GAS1, GATB, GCM2, GEMIN7, GPATCH8, GPR143, GPR15, GRB10, GRIN1, GRTP1, GSTM1, GTPBP1, H1-5, H4C13, H6PD, HAB1, HCG4B, HES1,
HES2, HLA-DOA, HLA-F-AS1, HNF4A, HRH4, HSD17B7, IFT27, IFT57, IFT74, IGFBP7, IGLV6-57, IL10RB, IL12RB1, IL15, IL18RAP, IL3RA, INSIG1, IQCB1, ITGA2B, ITIH2, JAG1, JRK, KCNJ9, KCTD13, KHDC1L,
KIF25-AS1, KIF26B, KIR2DL4, KLHDC2, KLHL12, KLHL2, KNL1, KREMEN2, KRT19P2, LAMA4, LARGE1, LARP7, LGALS9, LINC00260, LOC100130741, LOC100506162, LOC100507619, LOC389906, LOC400084, MAD2L1BP, MAGEA8, MAL, MAMLD1, MEAK7, MGAT2,
MIEF1, MLNR, MMP15, MMP24, MMS19, MOCS3, MRE11, MRPL2, MRPS11, MTMR3, MVP, MYH14, MYL5, MYT1, NDUFA5, NINJ1, NIPBL, NOL3, NOL6, NOL7, NOS3, NR3C2, NSDHL, NTSR1, NUBP1,
NUP62, OPRK1, OR3A2, OR7C1, OTUB2, OXLD1, P2RX2, PCDHB17P, PDCD11, PEX13, PHF20L1, PHF24, PITX3, PKD1L1-AS1, PLLP, POLL, POLR1HASP, PPARD, PPIE, PPP2R2D, PPP4R4, PRKAG2, PRKD1, PRR13, PSEN2,
PSG6, PUF60, QPRT, RAD50, RADX, RAI14, RAP1A, RBM6, RERGL, RGL1, RGS12, RNF38, RPL13, RPL3, RPL9, RREB1, RUNX1T1, SCN5A, SCTR, SDK2, SEC14L5, SEC22A, SENP7, SIRT5, SLAMF7,
SLC16A5, SLC1A4, SLC1A7, SLC36A1, SLC38A10, SLC52A1, SLC7A9, SMAD6, SMYD3, SNAP23, SNAPC2, SNCG, SNRPB2, SP100, SPATA2L, SPIN2A, SSBP2, SSTR3, STAM2, STK38, STX6, STXBP2, SULT4A1, SVEP1, SYNGR3,
SYT12, SYT5, TAB1, TAF4, TANK, TASP1, TBC1D22A, TCHH, TESK1, TEX13A, THRA, THRAP3, TIGAR, TIMM17A, TIPRL, TLE1, TMEM40, TNIP2, TNK2, TONSL, TP53I11, TRAK1, TRAK2, TRAPPC6A, TRIM2,
TRIM31, TRIM38, TRIP6, TTC21B, TTLL1, TTLL7, TUBB4A, TULP1, TULP3, UBE3B, UBXN7, UMOD, WASL, WDR25, WDR5B, XIAP, XRCC4, XRCC6, ZC3H7B, ZFP2, ZNF14, ZNF16, ZNF667, ZNF79, ZSWIM1

Down-regulated or lower (300):
CACNA1F, COLEC10, ARL6IP1, FAM204A, KCNK7, MED25, YTHDC2, ZMPSTE24, MARCKSL1, CDCA8, ARMCX4, POT1, LRRC75B, TMEM50A, NUP62CL, INPP4A, TSPAN14, HMGXB3, COPS7B, GOLGA8B, GPR45, UBE2D3, DDB2, FANCI, PPIEL,
E2F1, SLC16A10, BLMH, H3C6, PLOD3, TPRA1, SPTLC1, SMC1A, E2F4, SACM1L, RUNX2, GRIK2, ZNF212, CTRL, REST, C1orf35, FBXO42, PLK4, CDKN2A-AS1, BRIP1, TNP2, PGM1, MPIG6B, MPZL1, SUMO2,
SMARCA2, EIF4E, TNFAIP2, NISCH, IFT122, CXXC1, NRXN1, MDFI, TRPC2, CCND1, RTF1, ACSBG1, CNR1, TSSK1B, NUP188, THUMPD2, PGAP2, PCDHGB5, ADO, PITPNM3, SRSF11, JPT2, MZF1, CSGALNACT1, CDK2AP1,
SLC29A2, GTF2F1, MLLT10, DDX1, CHAC1, TECTA, DEGS1, ERLIN2, SMARCD2, MUC8, SEC14L1, FKTN, ENGASE, PLCB2, SURF2, DVL1, SLC37A4, PTBP3, CHD1L, MTHFD2L, ABCA12, PSMD6, EXOSC9, LY75, PDLIM3,
NCKIPSD, TXLNG, NSUN5P1, TGOLN2, EMC1, MST1L, CACNB4, NOLC1, CLCN5, EIF5, LAMC2, THOC7, KIFC1, CPN2, ALOXE3, LTB4R, SETD1A, NRL, HAUS5, TOR1AIP1, PLEKHH3, NPAS3, LGALS13, GPRASP3, NAT9,
TPSG1, LBX1, SLC25A32, WDR4, TRAF2, DCAF15, TM9SF3, HAUS3, SH3BP1, NAB1, TSC22D2, LIPE, PML, DCTD, PBOV1, PREB, COL19A1, LOC100129648, RRP15, SECISBP2, HOXC5, RRP8, MYO7B, SEMA7A, CCHCR1,
HSPA6, CHKA, IL12A, NIF3L1, TM2D1, CPNE7, CSNK1A1, TEF, ETF1, TMUB2, METAP2, SLC35F6, SCIN, FETUB, SAMD4B, KDM4D, CENPN, HPRT1, POLG2, GABPB1, CENPT, MIA3, PPP2CB, DRD2, TAF5,
RANGAP1, UBE3A, CLDN9, ABCC8, EIF4G2, GARNL3, NUP85, GRIK1, DHX8, ZBTB7B, LOC647070, NUP58, IARS1, GRIA4, H3C3, ERMP1, SHLD2, ZNF335, EZH1, VIM, SLC11A2, LMTK1, GPR37, CLASP2, ZBTB39,
NRF1, PNLIPRP1, PCMT1, HEATR3, DIO2, RMDN3, TOM1L2, SIRT6, ING2, GTPBP3, ELF1, PAN2, FOXC1, AOC3, DONSON, PCNX4, OR1G1, PRORP, ZCCHC4, ARFGAP2, ABCE1, MED13, CTRB2, TMEM59, LYPLA2P1,
EID1, HRH1, NUP88, SPTAN1, DNM1, SUV39H1, ZC3H14, ULK4, TAF6L, FAM110D, RIN3, INTS15, SCAND2P, SBF1, ELK1, MIA2, IFNA1, P2RX7, OR1F2P, BRCA1, WDR6, CYP2C19, CPEB3, SNRNP27, SMPD3,
ZSCAN12, FUBP1, SLC7A1, TAS2R16, AAGAB, RPA1, SRSF5, YWHAQ, COPS3, CDK5R1, OTUD3, CDH18, NFIB, ACYP2, HMMR, UBR7, MAK, TCERG1, KATNB1, SCCPDH, LRP2BP, TCF3, BUB1, CHRD, NAA16,
RXYLT1, APH1A, APBA1, SSR2, SPRED2, ATP6V0A2, TRIM9, ICMT, LBR, PHTF1, NTRK3, TIPARP, USP19, CEMIP2, APOF, SZRD1, MYCBP2, GABRG3, KRT37, CCT2, CCDC28B, SOSTDC1, SNAP91, OR7E47P, RAP2C
